Posaconazole_NCI-H2122
Homo sapiens, Harmonizome dataset Tahoe Therapeutics Tahoe 100M Perturbation Atlas

Posaconazole perturbation in NCI-H2122 cell line (Tahoe Therapeutics)

Set type: drug perturbation
Association: gene-drug perturbation associations by differential expression of gene following drug perturbation
Measurement: gene expression by RNA-seq

Increased expression (100):
INHBA, NDRG1, FN1, PDE4D, MYO10, OXR1, COL6A3, STC1, DST, ASPH, ERO1A, PDLIM5, GBE1, VIM, DDIT4, NFAT5, CD55, HSP90B1, MGAT5, COG5, LAMC1, AKT3, MMAB, CTNNA1, HLA-A,
MYH9, PRKCA, IGF1R, RTN4, PHF3, HNRNPU, FAT1, SND1, MORF4L2, SAMD4A, MMP1, FAM13A, SERPINE2, ABL2, AKAP13, HOOK2, NPM1, VMP1, BIRC6, ERRFI1, PITPNC1, ESYT2, RIGI, ROBO2, TRIO,
GPRC5A, YEATS2, ARIH1, PLS3, LMO7, PLEKHA5, TPM4, BRAF, LIMCH1, RNF145, BNIP3, AGAP1, HLA-B, SUCO, CTNND1, H1-0, MBNL2, PAN3, CALU, MLLT3, PLCB1, ENO1, YBX3, NEK7, SETD5,
TM4SF1, MTSS1, EIF3A, PSD3, TENT5A, PGK1, KYNU, CANX, EXT1, RPS4X, KDM3A, COL5A2, FNDC3B, CSNK1A1, LIMS1, PTEN, MARCHF6, RPS3, NME7, MXI1, FNDC3A, AFF1, P4HA1, NKD1, PTPRJ

Decreased expression (100):
- IGF2 (insulin like growth factor 2)
- HSP90AA1 (heat shock protein 90 alpha family class A member 1)
- MT2A (metallothionein 2A)
- FTL (ferritin light chain)
- SERPINA1 (serpin family A member 1)
- FBF1 (Fas binding factor 1)
- IGFBP3 (insulin like growth factor binding protein 3)
- PABPC1 (poly(A) binding protein cytoplasmic 1)
- SLC39A11 (solute carrier family 39 member 11)
- GAPDH (glyceraldehyde-3-phosphate dehydrogenase)
- DLG1 (discs large MAGUK scaffold protein 1)
- FLNB (filamin B)
- SERPINE1 (serpin family E member 1)
- ZBTB20 (zinc finger and BTB domain containing 20)
- RPS16 (ribosomal protein S16)
- CCND1 (cyclin D1)
- SLC38A1 (solute carrier family 38 member 1)
- NAP1L1 (nucleosome assembly protein 1 like 1)
- POTEF (POTE ankyrin domain family member F)
- SPTBN1 (spectrin beta, non-erythrocytic 1)
- GOLGA4 (golgin A4)
- CRIM1 (cysteine rich transmembrane BMP regulator 1)
- FBXO11 (F-box protein 11)
- RAB10 (RAB10, member RAS oncogene family)
- SFTPA2 (surfactant protein A2)
- GRB10 (growth factor receptor bound protein 10)
- RSF1 (remodeling and spacing factor 1)
- CALM1 (calmodulin 1)
- RPL31 (ribosomal protein L31)
- SBF2 (SET binding factor 2)
- C3 (complement C3)
- SLTM (SAFB like transcription modulator)
- RPLP1 (ribosomal protein lateral stalk subunit P1)
- TXNRD1 (thioredoxin reductase 1)
- PARP14 (poly(ADP-ribose) polymerase family member 14)
- SLC25A37 (solute carrier family 25 member 37)
- RPLP2 (ribosomal protein lateral stalk subunit P2)
- STK24 (serine/threonine kinase 24)
- EXOC4 (exocyst complex component 4)
- IMMP2L (inner mitochondrial membrane peptidase subunit 2)
- MAP4K4 (mitogen-activated protein kinase kinase kinase kinase 4)
- DLC1 (DLC1 Rho GTPase activating protein)
- HSP90AB1 (heat shock protein 90 alpha family class B member 1)
- TAX1BP1 (Tax1 binding protein 1)
- CTNNB1 (catenin beta 1)
- RNASE1 (ribonuclease A family member 1, pancreatic)
- ANKRD17 (ankyrin repeat domain 17)
- KANSL1 (KAT8 regulatory NSL complex subunit 1)
- BAIAP2L1 (BAR/IMD domain containing adaptor protein 2 like 1)
- EGFR (epidermal growth factor receptor)
- CD109 (CD109 molecule)
- PAPOLA (poly(A) polymerase alpha)
- ZFP36L1 (ZFP36 like 1 zinc finger CCCH-type)
- MAP4K5 (mitogen-activated protein kinase kinase kinase kinase 5)
- OLA1 (Obg like ATPase 1)
- SFPQ (splicing factor proline and glutamine rich)
- RPS19 (ribosomal protein S19)
- DNAJC5 (DnaJ heat shock protein family (Hsp40) member C5)
- C1D (C1D nuclear receptor corepressor)
- YWHAZ (tyrosine 3-monooxygenase/tryptophan 5-monooxygenase activation protein zeta)
- NF1 (neurofibromin 1)
- DIAPH3 (diaphanous related formin 3)
- SEMA5A (semaphorin 5A)
- RNF213 (ring finger protein 213)
- NUCKS1 (nuclear casein kinase and cyclin dependent kinase substrate 1)
- SNX9 (sorting nexin 9)
- MAP3K13 (mitogen-activated protein kinase kinase kinase 13)
- SMCHD1 (structural maintenance of chromosomes flexible hinge domain containing 1)
- SVIL (supervillin)
- SNX14 (sorting nexin 14)
- GLIS3 (GLIS family zinc finger 3)
- RPL11 (ribosomal protein L11)
- ABCA1 (ATP binding cassette subfamily A member 1)
- SQSTM1 (sequestosome 1)
- SIPA1L3 (signal induced proliferation associated 1 like 3)
- NUP58 (nucleoporin 58)
- RBMS3 (RNA binding motif single stranded interacting protein 3)
- SMC4 (structural maintenance of chromosomes 4)
- EXOC6B (exocyst complex component 6B)
- BRIP1 (BRCA1 interacting DNA helicase 1)
- TMSB10 (thymosin beta 10)
- SKAP2 (src kinase associated phosphoprotein 2)
- TXNIP (thioredoxin interacting protein)
- EIF1 (eukaryotic translation initiation factor 1)
- CDK17 (cyclin dependent kinase 17)
- ARHGAP26 (Rho GTPase activating protein 26)
- RBM25 (RNA binding motif protein 25)
- B4GALT5 (beta-1,4-galactosyltransferase 5)
- MDM2 (MDM2 proto-oncogene)
- RPS14 (ribosomal protein S14)
- RPL35A (ribosomal protein L35a)
- NR3C1 (nuclear receptor subfamily 3 group C member 1)
- KIAA1217 (KIAA1217)
- IFIT2 (interferon induced protein with tetratricopeptide repeats 2)
- MACF1 (microtubule actin crosslinking factor 1)
- S100A6 (S100 calcium binding protein A6)
- MMP12 (matrix metallopeptidase 12)
- SEPTIN7 (septin 7)
- SUPT3H (SPT3 homolog, SAGA and STAGA complex component)
- CCDC88A (coiled-coil and HOOK domain protein 88A)
